Organism: Homo sapiens
Source: Enrichr library RNAseq Automatic GEO Signatures Human
Set type: genes differentially expressed between conditions of a GEO RNA-seq study

Up-regulated or higher (250):
A2ML1, ABCA12, AC005336.4, AC145212.2, ADAM23, ADAM8, ADAMTS15, ADAP1, ADGRF1, ADGRF4, ADTRP, ALDH1A3, ANK3, ANKRD22, ANO1, ANXA3, AQP3, ARHGAP8, ARHGEF3, ARHGEF37, ARHGEF4, ARMCX1, ATAT1, B3GNT3, BBOX1,
BTG2, C1orf116, C1orf74, C6orf132, C6orf15, CA2, CALML5, CASZ1, CCDC120, CCDC149, CCDC3, CD24, CDA, CDC42BPG, CDH1, CDH3, CDKN1A, CDSN, CERS3, CHRNB1, CLDN1, CLDN4, CLDN7, CNKSR2, COL22A1,
CPNE4, CRABP2, CRCT1, CST6, CWH43, CXADR, CXCL16, CYB561, CYBA, DAPP1, DDR1, DENND1C, DIP2C, DSC2, DSG3, EPCAM, EPHA4, EPHB2, EPHB3, EPPK1, EPS8L1, ESRP1, ESRP2, EVPL, F11R,
FGFR2, FOXA1, FOXC1, FOXL2, FST, FXYD3, GALNT5, GATA3, GBGT1, GBP6, GJA5, GJB3, GJB4, GJB6, GPAT3, GPC4, GPNMB, GPR87, GPRC5A, GPX2, GRHL1, GRHL2, GRHL3, GSTT1, HCAR1,
HENMT1, HEPH, HEPHL1, HES2, HOMER2, HOXA10, HS3ST1, HS3ST2, ID4, IGFBP2, IGSF9, IL17RD, IL36RN, INAVA, INPP5D, IRF6, ITGB6, IVL, JUP, KAZN, KDF1, KLHL13, KLK10, KLK5, KLK6,
KLK7, KLRG2, KRT16, KRT23, KRT6A, KRT6B, KRT75, KRT80, KRTAP2-3, LAD1, LAMB3, LARGE1, LARGE2, LAYN, LCN2, LGALSL, LIMK2, LINGO2, LLNLR-285B5.1, LPAR3, LRAT, LRATD2, LY6G6C, LYPD3, MAB21L4,
MACC1, MAL2, MALL, MANSC1, MAP7, MARVELD2, MARVELD3, MEIS3P1, MFSD6, MISP, MMP10, MMP12, MPP7, MPZL3, MTMR1, MYCN, MYO5B, NECTIN4, NIPAL4, NPNT, NSG1, NWD1, NYNRIN, OCLN, P2RY2,
PCDH1, PCYT1B, PDGFB, PERP, PI3, PKIB, PLA2G2F, PLA2G7, PLCD1, PLEKHG1, PNLIPRP3, POGLUT3, PROM2, PRRG4, PRSS8, PTHLH, PTPRB, RAB25, RASSF6, RHCG, RTKN2, S100A14, SCD5, SCEL, SEMA3A,
SERPINB1, SERPINB13, SERPINB2, SH3BGRL2, SLC16A4, SLC1A6, SLC20A2, SLC44A2, SLC44A3, SLC5A1, SLFN13, SORT1, SOSTDC1, SOWAHB, SOX15, SOX9, SPAG1, SPATC1L, SPINT1, SPRR1B, SPRR2D, ST14, ST6GALNAC2, STAC, SYT1,
TACSTD2, TCN1, TGFA, TGM2, TIMP3, TINAGL1, TLR2, TMEM125, TMPRSS11E, TPD52L1, TRAF3IP3, TRIM29, TRPM2, TSPAN1, TTC22, TTC9, VSNL1, VWA1, WFDC2, WNT7A, WNT9A, ZDHHC4, ZNF365, ZNF502, ZNF518B

Down-regulated or lower (250):
CPA3, TGFB1, KCNAB2, SEPTIN4, TFPI, CPM, HTRA1, ACKR1, SNAP25, FER1L4, PTPRN, PRR16, ENO2, CHI3L1, CADM3, SNAI1, MOXD1, NLGN2, KIF15, DNER, GREM1, RPLP0P2, IP6K3, SDC3, FGFR1,
PTPRQ, CHST1, GBP1, IFT122, CCDC102B, SLC26A6, ALPL, CREB3L1, LIX1L, BTN3A2, PILRB, MEGF6, SARDH, FZD2, KIF4A, RTN1, MLPH, POU3F3, TOX2, NR2F1, CDH24, ITGA10, IFI44L, MPP1, SLC2A3,
AGAP10P, FOXL1, GPR84, FBXO32, TMEM156, ASS1, LRIG1, GPR4, ATP8B3, TMEM200B, PABPC1L, SRGN, PRR5L, MTSS2, GNAZ, KCNJ8, ENOX1, DLGAP5, FMOD, FMNL1, ST3GAL2, ACO1, EML1, LMOD1, JPH2,
TMEM97, TSPAN9, PER1, CCDC57, BGN, TMEM145, AC226119.4, KIF2C, RUNX3, EPHB6, NEK2, TPX2, GGT7, HDAC5, ORAI3, PLK1, C10orf90, CACNA1C, EVI2A, ICAM1, RP1-152L7.5, FBLN5, SAMSN1, FAM120C, STAC2,
GIGYF1, JAM3, ARNT2, APLN, ADAMTS14, DSEL, SLC22A4, EGR1, SLC43A1, GAS1, PTGER2, FIBCD1, TSPYL2, HILPDA, PENK, COL3A1, FLVCR2, SULF1, RSRP1, RNF112, CITED2, RGS7, KCNJ6, ENPP1, PDGFRB,
TNS2, PLP1, DENND2A, CMAHP, HSF4, ZCCHC24, SOX12, PLEKHG4, CYP4F22, LIN7A, CA9, KCNIP3, NEK6, SLC6A12, DLG4, PDE2A, PLPP3, PNRC1, HS3ST3B1, AGTR1, NFIL3, GPR146, TWIST1, WDR90, CPZ,
FAM20C, CDH11, TP53I11, SERPINE1, ATG16L2, CHRDL2, VEPH1, DUSP1, TMEM163, SOD2, ADSS1, AK5, CEP250, LUM, GFPT2, LETMD1, PTX3, MGAT5B, ALDH3B1, EPHA6, TSC22D3, ARRDC2, NTRK1, BCHE, PID1,
SULT1A3, TROAP, ACSM5, PPFIA4, CSF1, ABLIM3, C1R, TM4SF19, NPIPA1, UBE2QL1, DCN, COL6A1, IFIT1, SEPTIN7P3, GLIS1, CDC25B, HEXA, CACNA2D3, SIX5, FOXG1, PFKFB4, IGFBP4, IGF2BP1, LOXL1, CNRIP1,
PDE7B, ADAMTS16, PTN, NPR3, LRCH2, CCL2, SV2A, THY1, VCAM1, SPAG5, GFRA1, FOXF1, CHN1, COL5A3, POM121L9P, PRLR, CCDC80, AMPH, IFT88, KCNMA1, RUNX2, MAPK8IP3, MTCO1P12, MAFB, CLK4,
DPYSL3, RTN4RL2, CMKLR1, CLK2, CD99L2, TIE1, C1S, FKBP7, SUSD2, SELENOP, COL6A2, GSTT2B, ICAM5, TMEFF2, TNFAIP6, HSD17B2, SCG2, NREP, KYNU, KLF9, THRA, SH3RF3, INSIG1, PLXND1, SYDE1

Gene list: Immortalized Breast Luminal Enriched GSE108541 1
Study: GSE108541
